Organism: Homo sapiens
Source: Enrichr library LINCS L1000 Chem Pert Consensus Sigs
Set type: genes differentially expressed after treatment with a drug or compound
Resource: https://maayanlab.cloud/sigcom-lincs/#/Download

Up-regulated or higher (244):
ABLIM1, ACLY, ADAMTS1, ADIRF, AHNAK, AKR1A1, AKR1B10, ALCAM, ALDH1A1, ALDOB, ANG, ANKRD27, ANKRD28, ANXA1, APOB, APOC2, ARHGEF3, ARID4B, ASPH, AXL, BAALC, BEX4, BLNK, C1QA, C1QB,
CA11, CAPNS1, CCN2, CD9, CD99, CDC25B, CDC42, CDK6, CDR2L, CLCA1, CLDND1, CNN3, COCH, COG5, COLEC12, COPA, COPS7A, CPB2, CPS1, CRYBG3, CST1, CTNNB1, CTNND1, CTSZ, CYFIP1,
CYP2C9, DDX3Y, DEFA5, DEPP1, DHRS2, DNAJC6, DOCK4, DUSP5, EAF2, EIF1AY, ELL2, EMP1, EMP3, ENO2, ETHE1, EXTL2, FABP5, FASN, FCGBP, FKBP11, FLNA, FN1, FSCN1, FTL, FTSJ1,
GAS1, GATM, GC, GCLM, GLCE, GLIPR1, GLUD2, GOLT1B, GPATCH8, GRIA2, GSR, HEATR1, HEY1, HLA-DQA1, HMGCS2, HPGD, IFITM2, IFITM3, IGFBP4, IPO13, ITIH2, JCHAIN, JPT1, KANK1, KCNMB1,
KCNN4, KCTD12, KDELR1, KDM5D, KLK10, KLK11, KLK5, KLK6, KMO, KRT13, KRT17, KRT18, KRT19, KRT20, LCP1, LEF1, LGALS1, LMNA, LPP, LY86, MAGEA3, MAGEA6, MAGEH1, MALL, MDFIC,
MEIS1, MMP13, MRPS16, MRPS30, MS4A4A, MSN, MTA1, MTF2, MTUS1, MZB1, NETO2, NKX3-1, NPDC1, NRXN3, NT5DC2, NUP155, NUP85, OGT, PARVB, PBX3, PDGFD, PDIA5, PIEZO1, PIGR, PIP,
PLA2G2A, PLK2, PMP22, POLR2I, PON3, POU2AF1, PPP1R3C, PRDX1, PRL, RAB31, RAB3B, RAB5C, RARRES1, RASA1, REG1A, REG3A, RELN, REXO2, RGCC, RHOB, RIOX2, RNASE1, RNASE6, S100A7, SCGB2A2,
SELENOP, SELENOW, SEMA6A, SERHL2, SERPINA3, SERPINB2, SERPINI1, SH3GLB2, SHC1, SHTN1, SKP2, SLC16A1, SLC1A3, SLPI, SMCO4, SNCA, SNCAIP, SNRNP40, SPHK1, SPINK1, SPRR1B, SPRR3, SRSF1, SSX1, STAB1,
SYNGR2, TAGLN2, TCEAL9, TCF4, TDO2, TENM1, TES, TF, TGFB1, TGM2, TM4SF1, TM4SF4, TMED3, TMEM147, TMEM158, TNFRSF17, TNFRSF21, TNFSF10, TOMM34, TP53I3, TPBG, TPD52, TRIM29, TRIP13, TSPAN4,
TSPAN6, TSPAN7, TUBB2A, TUBB3, TUBB6, UBQLN2, UCK2, UGT2B4, USP9Y, VCL, WDR7, XBP1, YWHAH, ZEB1, ZFC3H1, ZFHX4, ZIC1, ZKSCAN1, ZW10

Down-regulated or lower (242):
ABAT, ABCA3, ABCG1, ACAT2, ACKR3, ACTA2, ACVR1B, ADCY1, ADD3, AEBP1, AGL, AIMP2, AK1, AMIGO2, ANO1, ARG1, ARL6IP1, ASCL1, ASPA, ATG2A, ATP2A3, ATP9A, AUTS2, BAD, BCAP31,
BCL2A1, C1R, C7, CACNA2D2, CAMP, CAPN3, CBX3, CCL19, CD2, CD3D, CD44, CDC20, CDH1, CDKN1A, CETN3, CHI3L1, CHIC2, CHMP4A, CHRDL1, CKS2, CMTM6, COL14A1, COMP, COQ8A, COX6C,
CRISPLD2, CSF3R, CST7, CTBP2, CXCL12, CXCL9, CXCR2, CYCS, DCLK1, DDHD2, DDIT3, DDIT4, DEFA4, DEPTOR, DKK3, DLD, DLK1, DNAJA3, DNAJB1, DNAJC12, DNMT1, DPY19L4, DYNLT1, EBAG9, EBP,
EDNRA, EEF1A2, EFNB2, EHD1, ELOVL6, EPCAM, EPHA3, EPHA4, ESR1, ESRP1, FBLN5, FBN1, FBP1, FBXW12, FILIP1L, FTH1, FYB1, G0S2, GATA3, GDF15, GEM, GFRA1, GLDC, GNG11, GPM6B,
GPX3, GREB1, GRHL2, GTPBP8, GZMK, HAL, HBB, HIF1A, HMGB2, HMGN3, HMOX1, HSD17B12, HSD17B7, HSPA6, HSPD1, HSPH1, ICOS, IDI1, IFI6, IL13RA2, IL18RAP, IL2RB, INSIG1, INTS6, ISL1,
ITGAE, ITM2C, ITPR3, KAZN, KCNJ15, KCNJ16, KIT, KRCC1, LAPTM4B, LBH, LDHB, LGALS3BP, LMCD1, LRRC17, LRRN3, LSM5, LUM, LY75, LYZ, MAN1C1, MAST4, ME1, MGAM, MNDA, MOB4,
MPC1, MPO, MSLN, MSMO1, MSRB2, MSX1, MT1F, MT1M, MTHFD2, MXRA5, MXRA7, MYH10, NAA60, NDC80, NEDD9, NOTCH2NLA, NPY1R, NRGN, NSDHL, PAK6, PAM, PDGFRA, PDPK1, PFKFB3, PHTF2,
PIK3C2B, PIK3R1, PLAAT3, PLAAT4, PLAT, PPM1H, PPP2R5E, PRDX2, PRG2, PRKCZ, PROM1, PRSS3, PSPC1, PTPN13, PTPRCAP, PTPRN2, PTX3, RAMP1, RAMP3, RASGRP1, RBBP8, REC8, RET, RETREG1, RGS1,
RNF167, RNF4, S100P, SAP18, SEC11A, SH3YL1, SLA, SLBP, SLC4A1, SMC1A, SORBS2, SORL1, SPARC, SPTAN1, STC2, STK17A, STUB1, SURF1, SYNGR3, TAP1, TATDN2, TBPL1, TCF7, TESC, TESK1,
TFF1, TFF3, THBS2, TMEM97, TNFAIP3, TNFAIP6, TOP1, TRH, TSPAN13, UBE2C, VPS28, WFDC2, XCL1, XPA, ZMYM2, ZNF160, ZNF721

Set: SIB-1508Y
